# CPC008 HT29 6H-BRD-K98676510-10.0

Organism: Homo sapiens
Source: Enrichr library LINCS L1000 Chem Pert
Set type: genes differentially expressed after treatment with a drug or compound
Resource: https://clue.io/

Up-regulated or higher (177):
HOMER3, CACYBP, CTNNA1, SNCA, BIRC2, GNAI3, DDX52, FBXL14, AKAP1, COL6A3, ADAM20, BEST2, TJP1, ZNF586, ENSA, CALM1, CHIT1, CYP51A1, EPS8L1, CAT, C6orf120, AHCYL2, CD2BP2, MAP3K4, GNL3L,
GHR, DSG2, DUSP1, CCNA1, ANGEL2, DMWD, CD8B, BACE2, ACAA2, CDKN2A, AKR1C3, EPHA3, DNMT3L, FAM182B, PROS1, CASQ2, ALDH7A1, BECN1, POLG2, CLEC16A, GADD45A, KYAT3, ABRAXAS2, CACNA1D, RIPOR1,
APBA1, CA5BP1, GNAS, ALAS1, CAPZB, ALOXE3, MELK, HMOX2, CRISP1, CCDC144A, C1orf35, TEDC2, TRIM2, LAMA3, ASIP, FBXO24, FOSL2, FOXC2, ISOC1, EXOG, ARL4C, BMP10, DCLK1, EPOR, CD3E,
GK, CD93, DGCR8, FOXO4, PRCP, DECR2, EDA, GALC, PKP3, CA12, GNAI2, CLDN15, ANKRA2, GOLGA1, AKAP10, TRIM13, PLS1, PTK2B, BSPRY, EVA1B, C1QB, AURKA, IGHM, CLU, PIN1,
MLLT11, GALR2, C6orf47, ACTN1, PPIG, CCDC59, CUL4B, TEF, TOP2A, KIT, FKBP3, DRD1, IKBKB, APAF1, C3orf36, ATP6V0A2, DHRS12, SNX6, ATF4, CFH, HERC6, MPIG6B, BFSP2, ATF5, GGA1,
CRH, DMTN, ATP7A, ACOX3, ITFG1, ADH5, STK10, SLC14A2, ABCC8, BAX, AQP4, CEP85, C11orf71, DST, SLC35F6, CEP68, DNASE1L3, CRAT, ELK1, DNAH3, GNAQ, DICER1, CCNA2, CBLL1, APBB2,
NOTCH1, COPZ2, ARHGAP28, ARHGDIA, ETV2, GTF2H3, ABR, HSPH1, BAP1, CENPC, GUCY1B1, CPN2, CAPN9, FOXN3, ANGPTL4, APOE, POGLUT2, COL18A1, VWA7, ACTC1, ARID1A, ACTN2, TAF9B, ASAP3, ACTG1,
DYNLL1, ZNF593

Down-regulated or lower (87):
- AASDHPPT (aminoadipate-semialdehyde dehydrogenase-phosphopantetheinyl transferase)
- AKR7A3 (aldo-keto reductase family 7 member A3)
- ALX3 (ALX homeobox 3)
- ARHGEF7 (Rho guanine nucleotide exchange factor 7)
- ARID4B (AT-rich interaction domain 4B)
- ASAP2 (ArfGAP with SH3 domain, ankyrin repeat and PH domain 2)
- ASGR1 (asialoglycoprotein receptor 1)
- ASMT (acetylserotonin O-methyltransferase)
- ATP5MG (ATP synthase membrane subunit g)
- BAHCC1 (BAH domain and coiled-coil containing 1)
- BBIP1 (BBSome interacting protein 1)
- BBS9 (Bardet-Biedl syndrome 9)
- BEX4 (brain expressed X-linked 4)
- BLZF1 (basic leucine zipper nuclear factor 1)
- BMP7 (bone morphogenetic protein 7)
- BRD3 (bromodomain containing 3)
- CD6 (CD6 molecule)
- CDKN1C (cyclin dependent kinase inhibitor 1C)
- CDX1 (caudal type homeobox 1)
- CEP57 (centrosomal protein 57)
- CGA (glycoprotein hormones, alpha polypeptide)
- CHN2 (chimerin 2)
- CLCNKB (chloride voltage-gated channel Kb)
- COA1 (cytochrome c oxidase assembly factor 1)
- COL6A1 (collagen type VI alpha 1 chain)
- CSTF2T (cleavage stimulation factor subunit 2 tau variant)
- CTRB2 (chymotrypsinogen B2)
- CYP2A7P1 (cytochrome P450 family 2 subfamily A member 7 pseudogene 1)
- DAXX (death domain associated protein)
- DCAF8 (DDB1 and CUL4 associated factor 8)
- DDX3X (DEAD-box helicase 3 X-linked)
- DMAC2L (distal membrane arm assembly component 2 like)
- DPP6 (dipeptidyl peptidase like 6)
- ELAC1 (elaC ribonuclease Z 1)
- EPHA4 (EPH receptor A4)
- EXOSC4 (exosome component 4)
- FAM149B1 (family with sequence similarity 149 member B1)
- FAM153A (family with sequence similarity 153 member A)
- FBXO28 (F-box protein 28)
- FGA (fibrinogen alpha chain)
- FHL1 (four and a half LIM domains 1)
- GAP43 (growth associated protein 43)
- GAS2 (growth arrest specific 2)
- GGCX (gamma-glutamyl carboxylase)
- GPR137 (G protein-coupled receptor 137)
- GUF1 (GTP binding elongation factor GUF1)
- H3C8 (H3 clustered histone 8)
- HFE (homeostatic iron regulator)
- HINT1 (histidine triad nucleotide binding protein 1)
- HR44
- IFNA2 (interferon alpha 2)
- IQSEC3 (IQ motif and Sec7 domain ArfGEF 3)
- KCND3 (potassium voltage-gated channel subfamily D member 3)
- KCNJ12 (potassium inwardly rectifying channel subfamily J member 12)
- KRT19P2 (keratin 19 pseudogene 2)
- L1CAM (L1 cell adhesion molecule)
- LILRB3 (leukocyte immunoglobulin like receptor B3)
- LOC100170939
- MAP2K3 (mitogen-activated protein kinase kinase 3)
- METTL4 (methyltransferase 4, N6-adenosine)
- MPP3 (MAGUK p55 scaffold protein 3)
- MST1R (macrophage stimulating 1 receptor)
- MTERF4 (mitochondrial transcription termination factor 4)
- MYO1F (myosin IF)
- NALF1 (NALCN channel auxiliary factor 1)
- NEMP1 (nuclear envelope integral membrane protein 1)
- NIPSNAP1 (nipsnap homolog 1)
- NOC2L (NOC2 like nucleolar associated transcriptional repressor)
- NQO2 (N-ribosyldihydronicotinamide:quinone dehydrogenase 2)
- OR2W1 (olfactory receptor family 2 subfamily W member 1)
- OR7C1 (olfactory receptor family 7 subfamily C member 1)
- PGGT1B (protein geranylgeranyltransferase type I subunit beta)
- PRR15L (proline rich 15 like)
- PSMD10 (proteasome 26S subunit, non-ATPase 10)
- PUS7L (pseudouridine synthase 7 like)
- RABEPK (Rab9 effector protein with kelch motifs)
- RBM48 (RNA binding motif protein 48)
- RFX5 (regulatory factor X5)
- RPAP1 (RNA polymerase II associated protein 1)
- SH3BP5 (SH3 domain binding protein 5)
- SLC25A46 (solute carrier family 25 member 46)
- SMNDC1 (survival motor neuron domain containing 1)
- STAT5B (signal transducer and activator of transcription 5B)
- TIMP3 (TIMP metallopeptidase inhibitor 3)
- TM4SF1 (transmembrane 4 L six family member 1)
- TNPO2 (transportin 2)
- TUBB6 (tubulin beta 6 class V)
